CRCGN014_HEPG2_24H:E13
Homo sapiens, Harmonizome dataset Carcinogenome Chemical Perturbation Carcinogenicity Signatures

diethylstilbestrol 39.8 um perturbation at 24 h in HEPG2 (Carcinogenome)

Set type: small molecule perturbation
Association: gene-small molecule perturbation associations by differential expression of gene following small molecule perturbation
Measurement: gene expression by L1000 assay

Increased expression (257):
TIMP2, CCNA1, KIFBP, CNPY3, CDPF1, STK10, INPP1, TRIB3, FOSL1, TXNRD1, ARHGEF2, CYCS, SQOR, ANO1, MMP1, GRB10, LCN2, CXCR4, SHB, MLLT11, SMAD3, ACOT9, IL4R, MVP, EIF4EBP1,
STX1A, POLD4, TOMM34, GFPT1, PPARG, DDIT4, SQSTM1, MYC, NR1H2, MTHFD2, EGR1, BZW2, CDK7, IER3, KLHL21, TP53BP2, PIGB, DNAJB2, SMIM40, NOSIP, STX4, NANOS3, GARS1, TRIB1, PMAIP1,
PLA2G4A, CLPX, SOCS2, PRKCQ, TES, PTK2, TERF2IP, ABHD4, ALAS1, RFNG, LPAR2, VAT1, ZFP36, H2BC21, SARS1, PIK3CA, SHC1, TRIM13, ADORA2B, RUSC2, IDE, GFOD1, TUBB6, PPP1R13B, CCP110,
ITGA2, PSMD2, IGFBP3, ASCC1, IL37, LYN, CHIC2, PPARD, RALB, CARS1, H2BC12, GTPBP2, PDGFA, BACE2, JOSD1, SYNPO, MAFF, MICALL1, FUT1, RAB11FIP2, SFXN3, RELB, LARP6, OSBPL3, ZNF804A,
ATP11B, SOX4, VPS37B, CNTNAP3B, AGTPBP1, BYSL, CCSER2, NMU, AKT3, PPA1, RAI14, PTPN12, RSPH10B2, KIF21B, ROBO3, MSANTD3-TMEFF1, TICAM1, GLRX, ARAP3, MUC13, PPP2R5E, DHX32, TBPL1, IL1RAPL1, GHITM,
FAIM, NNAT, TRIP4, GNAI1, PNKP, LOC128125814, TNFSF15, PARP6, CAMSAP2, FEZF2, IMPA1, STEEP1, TIMP1, TNIP1, PLAUR, ZNF589, CLIP4, HGS, WDR13, TMEM184B, CSNK1E, CEP170, PLEKHA1, MRPL37, ARMH3,
NPTX2, ADAM8, ZFP69B, GADD45A, IGF2BP2, MSN, LTBR, DDX27, MTR, RAB21, YARS1, RPF1, STMN2, DDX10, MAP1B, ADGRL4, YIPF3, SPSB1, FABP2, CREM, ABCC1, TDP2, ERC2, RAB33A, WAPL,
ERCC5, PLP2, KIAA0408, GOLT1A, IL11, MMRN2, CFLAR, GPC1, DLGAP4, BTG3, RGL2, UBR4, MAPK12, SH3GLB1, KLHL7, CHMP7, PDE6H, DSG2, TEX10, UFM1, GSTZ1, IFNAR1, CTNND1, IFRD1, RNF2,
CEBPG, CEBPB, NHLH2, PHF20L1, KDM5A, PYGB, MAP7D1, CAMTA2, NOL3, SUN2, MAPK13, THSD7A, TM6SF1, XPOT, MYO9A, PLK3, SLC16A5, CCR7, MON1B, TGFB1I1, LBHD1, PHF1, MOCS1, TMEM204, PSMD7,
SPAG9, F2RL1, BCAS2, RASAL2, TBC1D8, CLTB, RRP12, PTPRK, CSGALNACT2, PSORS1C2, CHN1, R3HCC1L, KRT5, PTPN14, MAGEA9B, ELP3, GABARAPL1, ITPRID2, EIF2B2, LORICRIN, TESK1, MYO5A, UNC13A, ABCG1, FXYD5,
DUSP8, CARD9, UPP1, PPP1R2, SLCO3A1, FASTKD5, NFE2L1

Decreased expression (204):
B4GAT1, ISOC1, TCTN1, PLEKHJ1, CNDP2, MELK, MYBL2, RFC2, CTSL, ALDOC, CDC20, POLE2, G3BP1, TOP2A, SUV39H1, SOAT2, CEBPA, LBR, POLR1A, CDK1, CCNA2, HMGCS1, PGM1, FDFT1, HMGA2,
AKR7A2, TMEM97, IARS2, HADH, PIK3R4, DAG1, PROS1, ABCB6, IDH1, PGAM4, PSRC1, ACAA1, CDC25B, BIRC5, MLEC, EPB41L2, BLMH, HMGCR, FGFR4, ERBB2, ATP6V0B, RPS4Y1, GLOD4, LRIG1, GINS2,
PRCP, LSM6, SLC5A6, STMN1, PARP1, PEG10, MRPL12, ASF1B, PCCB, CRTAP, PCNA, TEDC2, DERA, PRUNE1, PSME1, DDB2, GLRX5, PGRMC1, TBC1D10C, DCK, AURKB, UBE3C, PLK1, PSMG1, NIPSNAP1,
UBE2C, NT5DC2, ZW10, PCBD1, SLC37A4, NNT, KDELR2, PSMD10, KIF4A, CA5A, CCS, KHK, HYOU1, TARBP1, SHMT1, HACD3, PKIG, DDX3Y, GAMT, THAP11, P4HA2, GTF2A2, SLC2A6, RNF123, TRIP13,
DTYMK, TFDP1, TSPAN6, STUB1, TK1, NPC2, DHX29, MIS18A, LYZ, PIP4K2B, ITGB3BP, CDC6, TMEM109, CD320, KIF18B, ADI1, VRK1, CHEK2, FN3KRP, CENPX, RAD54L, DLGAP5, FBXO5, MVD, CARHSP1,
FBXO31, DCAF11, CDK4, NCAPD2, KLK12, PXMP2, LAGE3, RMI1, TTC38, SUZ12, PDIA6, GLUL, CHAF1B, NUDT1, RBM38, DHRS4, ALG6, EIF5, CCNE1, ELAVL1, GFUS, ECH1, PPIH, POP5, KIF15,
SCML2, BLCAP, CENPA, RPIA, QPRT, PAFAH1B3, IDI1, HMOX1, HGH1, WNT5A, HSD17B7, SNRNP25, MCM10, AAMP, PAXIP1, NUP62, GLB1, HPX, UBE2G2, APOM, GALK1, APOC3, PHKB, WWOX, TESK2,
MBNL3, RRM2, TMEM106C, SIRT3, GINS1, MAP3K4, TM7SF2, DHFR, CDCA8, CSTF3, CBR1, PAGR1, TCERG1, BOLA1, TSEN34, MTMR4, PFKL, TCL1B, TNFRSF21, POLA1, OXCT1, RBBP4, ARFIP2, DCPH1, VCAM1,
ELF2, TATDN2, MVK, MYCBP
